Organism: Homo sapiens
Source: Enrichr library L1000 Kinase and GPCR Perturbations
Set type: genes differentially expressed after knockdown, knockout, mutation or overexpression of the named gene
Resource: https://clue.io/

Up-regulated or higher (300):
AAK1, ABCB9, ABCC5, ACSL6, ACTR5, ADAM20, ADAM29, AHDC1, AIP, AIRE, AMN, ANXA2P1, ANXA2P3, ARB2A, ARL4D, ATP2B3, ATP6V0E1, ATP8B3, B2M, B9D2, BAIAP2, BNIP3, BRD8, BRF2, C13ORF41,
C2CD2, C3orf36, C5AR2, CACNA1B, CADM4, CADPS, CAPN10, CARF, CCDC57, CCDC69, CCDC82, CCDC85B, CCDC9, CCDC92, CCR7, CCS, CCT7, CD28, CDH8, CDKN2A, CEP131, CFAP410, CGRRF1, CHEK2, CIITA,
CLCN5, CLUL1, COMMD4, COPZ2, COX6A1, CSH1, CSH2, CSHL1, CTNNA3, CYP2C18, DDX42, DLGAP2, DLST, DNAAF8, DNAJC28, DOCK5, DROSHA, DTNB, E2F2, EDEM2, EDN2, EEF1AKMT2, EIF4A1, ELOA, EMC9,
EML3, ENOX2, EPHA3, EPO, ETV2, EXOSC2, EYA3, F2RL3, FAM50B, FBXO24, FBXW10B, FCAR, FGF8, FLT4, FN3K, FOSL2, FSCN2, GAD2, GEMIN7, GH2, GLP1R, GMPPA, GNAO1, GNB5, GNG13,
GNL2, GPER1, GPR107, GPR75, GRIN2B, GRM7, GRM8, GRPEL1, GUCY1B2, H2AC8, H2BC11, H2BC15, H3-4, H3C8, H4C4, HCG4B, HDAC11, HDC, HECW1, HFE, HIGD1B, HLA-DRB6, HNF1A, HTR3B, HTR5A,
HTR6, IL12RB2, IL17A, IL21, IL22, IL26, IL9, INHBA, IPCEF1, IQCH, IRGC, ITCH, ITGA9, ITPA, JCAD, KCNG2, KCNV2, KDM4A, KEAP1, KHDRBS1, KIAA0087, KLHL18, KLHL35, KLHL36, KMT2D,
KRT19P2, KRT7, KSR1, LINC00652, LINC01558, LINC01963, LMX1B, LOC100131532, LOC100287483, LOC100506162, LOC79999, LPAL2, LZTS1, LZTS3, MAFK, MAMLD1, MAP1LC3C, MAST1, MBL1P, MC3R, MCCC1, MCF2, MCOLN1, MCTP2, MGAT5,
MNAT1, MOK, MRE11, MRM1, MRPL17, MRPL34, MRPS12, MRTFA, MUC1, MYBPC3, MYCBP2, MYO1C, MYO7B, NECTIN1, NEU2, NEUROD4, NFKBIB, NFS1, NMT1, NOX3, NPHS1, NPPA, NR6A1, NUDT7, OLR1,
OPA3, OR1G1, P2RX2, PABPC1, PABPN1, PALB2, PANK2, PAX3, PCDH11Y, PCDHA2, PDE6A, PEX5L, PHOX2A, PIGR, PLA2G3, PLCB2, PMEPA1, PMF1, POGZ, POMT2, PPIL6, PPP2R5A, PSMC4, PTPN21, PTPRJ,
RALA, RANBP10, RBMS3, RBMXL2, RCAN3, RECQL5, RNASEH2A, RPL10L, RPL13P5, RPL18, RPL23A, RPL39, RPRD1A, RPS14, RPS23, RPS27, RPS28, RPS4X, RPS6KA6, RXFP3, RYR2, SCARB1, SDHC, SEC31A, SERP1,
SHH, SLC24A2, SLC25A4, SLC25A42, SLC2A4, SLC34A2, SLC35F6, SLC5A12, SLC6A13, SLCO1A2, SMCP, SNAI1, SOX4, SSTR5, SYT12, TACR1, TAPT1, TCOF1, TEC, TEX15, THAP10, THAP3, TMEM267, TNP1, TP53TG5,
TPP2, TRAF3IP3, TRIM28, TRMT9B, TRPM3, TSPAN2, TSPAN32, UBE2L3, UBQLN3, VAC14, VGLL4, WDR19, WDR4, WDR83OS, WNT10B, WNT2B, WSCD2, XCR1, XPNPEP1, YBX2, YIPF2, YJU2, YJU2B, ZNF639, ZXDB

Down-regulated or lower (300):
FASTKD2, COLQ, NSD2, UNC93A, ENOPH1, TSR1, BPNT1, RPP38, ECE1, LOC100130331, HYDIN, SRPRA, DKFZP434A062, HTT, ZNF75D, LATS1, RFC2, EEF1G, KIR2DL5A, IDS, PWP1, DDI2, RSU1, ZNF208, TMEM222,
GTF2E1, GINS1, CHRNA9, WNT3, CUL5, IGHA1, SLC24A1, RNF24, ATP6V1D, RNH1, DENND2D, MMRN2, SAFB, SRD5A3, LTB4R2, SRRD, NTNG1, EPHB4, NRP2, DENND1B, CEBPZ, NRAS, FAM86C1P, PTCD1, KRT83,
TMPO, MEIS2, GGA2, HTR3A, TRIM48, STARD3, GNRH2, TFEB, GNAS, SNX4, CHST10, PHC3, RBM12, PAX6, ST20, CASQ1, USP33, ANKS1B, NHERF4, SRP19, IPPK, FEZ2, AMOT, CRK, CD248,
CDC42, PATZ1, MAP4K2, PTPN1, LCOR, MC5R, PSMC2, H3C7, MAP2K3, SH3GL3, TTTY14, LCAT, MFAP3L, CARM1, CMA1, ULBP1, SF3B1, BLOC1S1, RFXAP, TIA1, ZNF43, RPS24, FNDC8, FAM106A, ZDHHC6,
GAB1, RBL1, PRMT2, CYLC1, FASTKD4, GABRA3, CDC45, MORC1, NRF1, LOC647070, PCLO, CSNK1G1, GEMIN8, UBTF, EMC8, ATP6V0D1, VARS1, ZCCHC2, PRPS1L1, KIF21B, MIR600HG, TSR3, TAL1, ZNF442, RBM12B-AS1,
CENPC, KCNJ1, GREB1, PTGDR, PFKL, HSPA8, LARP7, CPA4, HIF3A, ZFPL1, MTFR1, TAF1A, AZGP1P1, CHD9, NBR2, ATXN10, MAN1A2, SAFB2, ITGB3, TRIM14, NAALADL1, PRRC2A, GALR1, HIVEP2, INSL6,
CDH18, BTN1A1, FEV, PDE3A, RBM34, RNF187, SRD5A2, USP39, STXBP2, QRICH1, ID2B, XPA, TRAPPC3, GOLGA6A, POU2F3, DNAH2, PLEKHO2, GRIA2, RRP15, TP63, NHERF2, NPAS3, ATXN2, REEP5, RPIA,
NR2F6, HSF2, DNASE1L1, PSMD5, PCDHGA3, SEMA3D, TTLL3, RPS29, LRRN2, PAK2, KIR2DS1, NAG18, CSTPP1, CRYAA, ADAM17, SPTLC3, MRS2, CENPN, PRKAR1B, SETD4, JPT2, APPBP2, HOXB3, GEMIN4, TFIP11,
ZNF682, TWF1, DUSP8, COQ10B, GALNT11, TSBP1, CSDE1, RB1, DDX27, QRSL1, SBF1, ELP1, TPK1, GSG1, HECTD3, OSBP, RRH, CUL3, MAPT, GAP43, SLC35B1, RPS10, HACD3, OR1F2P, DUS4L,
STAB1, SCIN, SPIN1, PTP4A2, RANGAP1, RIF1, ADAMTS7, LOC100507164, NHLRC2, PAFAH1B1, ARC, VPS28, KRT81, IVD, RBM5, TPT1, CYP1A2, DDAH1, SLCO2B1, MTMR14, IQCK, PIDD1, TLE1, UMPS, SYCP1,
PRKN, RASGRP2, ATG5, VPS13D, SUV39H2, POLR3F, RFC5, KPNA1, JADE2, REG1CP, SDC1, ROBO4, TMEM50A, ANAPC13, TCL6, DNAJA3, EFHD2, SIX5, CAPN7, CDKL2, WDR33, LGALS4, PRP4K, C12orf43, GRK4,
ZNF273, TGM4, POLR1G, TRIP11, PNLIPRP1, BMP2K, CFAP74, DNAJC8, KRT35, FSCN3, LRP4, BRWD1, NPAP1, PPP1R2C, MYO5A, VANGL1, CAMK1D, MADCAM1, NUP50, RNF170, H1-10, CIC, OR3A1, DMD, ELF3

Gene set: MAPK14 knockdown 96h HT29
